Set: Levobupivacaine (hydrochloride)_SW 900
Species: Homo sapiens
Database: Harmonizome dataset Tahoe Therapeutics Tahoe 100M Perturbation Atlas
Description: Levobupivacaine (hydrochloride) perturbation in SW 900 cell line (Tahoe Therapeutics)
Set type: drug perturbation
Association: gene-drug perturbation associations by differential expression of gene following drug perturbation
Measurement: gene expression by RNA-seq

Increased expression (100):
RACK1, FTH1, GBE1, RPL26, RPS12, PRRC2C, FAT1, EEF2, MYH9, HUWE1, HSP90AB1, TPM3, HDGF, NDRG1, NPM1, VEGFA, CENPF, FLNA, DOCK5, CXCL8, RSRC2, YBX1, RPL37A, SMAD3, EGLN1,
DST, RB1CC1, AGAP1, HNRNPA2B1, STC2, CALR, HNRNPH1, RUNX1, RPL3, HSPD1, RPL11, CAMK1D, HIVEP2, HNRNPA1, EFNA5, PPFIBP1, RICTOR, KIF5B, SF3B1, SBF2, ETNK1, ANXA5, AFDN, BASP1, HMGB3,
RNF145, SEPTIN9, RPL37, EEF1G, GRB10, KCNK1, DNAJC5, FMNL2, SPTBN1, EIF3A, HNRNPC, OPTN, BIRC3, RBPJ, ZNRF1, CADM1, USP22, MTR, RPL30, TNIP1, TNFAIP2, PRKAR1A, HSPA8, XPO1, SNX13,
SET, MYO1B, KMT2E, AHCTF1, MGST1, DYNC1H1, HNRNPM, ARHGEF12, NUP58, GPATCH2L, HIPK2, ACBD3, SRRM2, RPS27, HILPDA, LYN, RHOA, NFKB1, PNN, CTBP2, ZNF148, PCM1, TPR, NFE2L1, HNRNPU

Decreased expression (100):
- GAPDH (glyceraldehyde-3-phosphate dehydrogenase)
- CYP1B1 (cytochrome P450 family 1 subfamily B member 1)
- FN1 (fibronectin 1)
- HSPA5 (heat shock protein family A (Hsp70) member 5)
- FTL (ferritin light chain)
- ASPH (aspartate beta-hydroxylase)
- HLA-B (major histocompatibility complex, class I, B)
- NAMPT (nicotinamide phosphoribosyltransferase)
- ATP2B1 (ATPase plasma membrane Ca2+ transporting 1)
- TXNIP (thioredoxin interacting protein)
- PTGS2 (prostaglandin-endoperoxide synthase 2)
- IER3 (immediate early response 3)
- H1-0 (H1.0 linker histone)
- PTMA (prothymosin alpha)
- SYT1 (synaptotagmin 1)
- HSP90B1 (heat shock protein 90 beta family member 1)
- EXT1 (exostosin glycosyltransferase 1)
- RPS24 (ribosomal protein S24)
- SSBP2 (single stranded DNA binding protein 2)
- SQSTM1 (sequestosome 1)
- MAP3K2 (mitogen-activated protein kinase kinase kinase 2)
- HMGA2 (high mobility group AT-hook 2)
- AHNAK (AHNAK nucleoprotein)
- S100A10 (S100 calcium binding protein A10)
- TMSB10 (thymosin beta 10)
- EREG (epiregulin)
- ETV1 (ETS variant transcription factor 1)
- YBX3 (Y-box binding protein 3)
- TGFA (transforming growth factor alpha)
- EGR1 (early growth response 1)
- PHLDA1 (pleckstrin homology like domain family A member 1)
- SLC25A37 (solute carrier family 25 member 37)
- SMURF2 (SMAD specific E3 ubiquitin protein ligase 2)
- PARP14 (poly(ADP-ribose) polymerase family member 14)
- CAMK2D (calcium/calmodulin dependent protein kinase II delta)
- STAU1 (staufen double-stranded RNA binding protein 1)
- ZFP36L1 (ZFP36 like 1 zinc finger CCCH-type)
- ITGA1 (integrin subunit alpha 1)
- NFE2L2 (NFE2 like bZIP transcription factor 2)
- THBS1 (thrombospondin 1)
- CANX (calnexin)
- IFI16 (interferon gamma inducible protein 16)
- RPL28 (ribosomal protein L28)
- BLZF1 (basic leucine zipper nuclear factor 1)
- TMEM263 (transmembrane protein 263)
- SEC31A (SEC31 homolog A, COPII component)
- MIS18BP1 (MIS18 binding protein 1)
- PLEKHA5 (pleckstrin homology domain containing A5)
- ERRFI1 (ERBB receptor feedback inhibitor 1)
- ERO1A (endoplasmic reticulum oxidoreductase 1 alpha)
- TPT1 (tumor protein, translationally-controlled 1)
- APP (amyloid beta precursor protein)
- CRIM1 (cysteine rich transmembrane BMP regulator 1)
- NTN4 (netrin 4)
- DDX60 (DExD/H-box helicase 60)
- MBD5 (methyl-CpG binding domain protein 5)
- ITGA2 (integrin subunit alpha 2)
- ACTG1 (actin gamma 1)
- ACTR3 (actin related protein 3)
- CTNNB1 (catenin beta 1)
- ELL2 (elongation factor for RNA polymerase II 2)
- INTS6 (integrator complex subunit 6)
- VCAN (versican)
- ARL6IP1 (ARL6 interacting reticulophagy regulator 1)
- HBP1 (HMG-box transcription factor 1)
- DLG1 (discs large MAGUK scaffold protein 1)
- LCORL (ligand dependent nuclear receptor corepressor like)
- SLC25A36 (solute carrier family 25 member 36)
- NPAS2 (neuronal PAS domain protein 2)
- RHEB (Ras homolog, mTORC1 binding)
- LDHA (lactate dehydrogenase A)
- MORF4L2 (mortality factor 4 like 2)
- IMMP2L (inner mitochondrial membrane peptidase subunit 2)
- IFIH1 (interferon induced with helicase C domain 1)
- LY6E (lymphocyte antigen 6 family member E)
- MAP1B (microtubule associated protein 1B)
- SETD5 (SET domain containing 5)
- FOSB (FosB proto-oncogene, AP-1 transcription factor subunit)
- RPS16 (ribosomal protein S16)
- EVI5 (ecotropic viral integration site 5)
- ACTR2 (actin related protein 2)
- AKAP10 (A-kinase anchoring protein 10)
- NFAT5 (nuclear factor of activated T cells 5)
- UBAP1 (ubiquitin associated protein 1)
- FNDC3B (fibronectin type III domain containing 3B)
- SMCHD1 (structural maintenance of chromosomes flexible hinge domain containing 1)
- ADNP (activity dependent neuroprotector homeobox)
- AHRR (aryl hydrocarbon receptor repressor)
- PCNP (PEST proteolytic signal containing nuclear protein)
- PLOD2 (procollagen-lysine,2-oxoglutarate 5-dioxygenase 2)
- ZNF609 (zinc finger protein 609)
- RPS27A (ribosomal protein S27a)
- SEC24D (SEC24 homolog D, COPII component)
- TM4SF1 (transmembrane 4 L six family member 1)
- IL6ST (interleukin 6 cytokine family signal transducer)
- TIPARP (TCDD inducible poly(ADP-ribose) polymerase)
- MAP2K4 (mitogen-activated protein kinase kinase 4)
- PAFAH1B1 (platelet activating factor acetylhydrolase 1b regulatory subunit 1)
- RUNX2 (RUNX family transcription factor 2)
- KDM4C (lysine demethylase 4C)
